Organism: Mus musculus
Source: Enrichr library SysMyo Muscle Gene Sets
Set type: genes differentially expressed in disease samples or models against controls
Resource: http://sys-myo.rhcloud.com/

Down-regulated or lower (86):
- Irf2 (interferon regulatory factor 2)
- Noc2l (NOC2 like nucleolar associated transcriptional repressor)
- Zmym4 (zinc finger, MYM-type 4)
- Ccdc107 (coiled-coil domain containing 107)
- Wnk2 (WNK lysine deficient protein kinase 2)
- Wnt4 (WNT family member 4)
- Acacb (acetyl-Coenzyme A carboxylase beta)
- Npc1 (NPC intracellular cholesterol transporter 1)
- Hdgf (heparin binding growth factor)
- Gpt2 (glutamic pyruvate transaminase (alanine aminotransferase) 2)
- Stk26 (serine/threonine kinase 26)
- Celf2 (CUGBP, Elav-like family member 2)
- 5730409E04Rik (RIKEN cDNA 5730409E04Rik gene)
- Gpcpd1 (glycerophosphocholine phosphodiesterase 1)
- Il13ra2 (interleukin 13 receptor, alpha 2)
- Fermt2 (fermitin family member 2)
- Bcor (BCL6 interacting corepressor)
- Zfp661 (zinc finger protein 661)
- Snrk (SNF related kinase)
- Tbc1d4 (TBC1 domain family, member 4)
- Nr2f2 (nuclear receptor subfamily 2, group F, member 2)
- Cyp27a1 (cytochrome P450, family 27, subfamily a, polypeptide 1)
- Ces1d (carboxylesterase 1D)
- Chst5 (carbohydrate sulfotransferase 5)
- 2310040G07Rik (RIKEN cDNA 2310040G07 gene)
- Dagla (diacylglycerol lipase, alpha)
- Tcof1 (treacle ribosome biogenesis factor 1)
- Gm9892 (predicted gene 9892)
- Pgcka1 (PDCD10 and GCKIII kinases associated 1)
- Them6 (thioesterase superfamily member 6)
- Ilrun (inflammation and lipid regulator with UBA-like and NBR1-like domains)
- Kcnb1 (potassium voltage gated channel, Shab-related subfamily, member 1)
- Adi1 (acireductone dioxygenase 1)
- Pgm2l1 (phosphoglucomutase 2-like 1)
- Gbf1 (golgi-specific brefeldin A-resistance factor 1)
- Tab2 (TGF-beta activated kinase 1/MAP3K7 binding protein 2)
- Ccdc6 (coiled-coil domain containing 6)
- RP23-370A2.7
- Sobp (sine oculis binding protein)
- Ubxn2a (UBX domain protein 2A)
- Stim1 (stromal interaction molecule 1)
- Npr2 (natriuretic peptide receptor 2)
- Ccnk (cyclin K)
- Ctdnep1 (CTD nuclear envelope phosphatase 1)
- Zfp189 (zinc finger protein 189)
- Filip1l (filamin A interacting protein 1-like)
- Uqcr10 (ubiquinol-cytochrome c reductase, complex III subunit X)
- Bpnt2 (3'(2'), 5'-bisphosphate nucleotidase 2)
- Shisa2 (shisa family member 2)
- Adhfe1 (alcohol dehydrogenase, iron containing, 1)
- Tmem123 (transmembrane protein 123)
- Llgl2 (LLGL2 scribble cell polarity complex component)
- 2310065F04Rik (RIKEN cDNA 2310065F04 gene)
- Snhg6 (small nucleolar RNA host gene 6)
- Aebp1 (AE binding protein 1)
- Ccdc57 (coiled-coil domain containing 57)
- Tbx15 (T-box 15)
- Mmd (monocyte to macrophage differentiation-associated)
- Smim19 (small integral membrane protein 19)
- Lgr4 (leucine-rich repeat-containing G protein-coupled receptor 4)
- Cst6 (cystatin E/M)
- Ube2q2 (ubiquitin-conjugating enzyme E2Q family member 2)
- Nlk (nemo like kinase)
- Efr3a (EFR3 homolog A)
- Ankrd11 (ankyrin repeat domain 11)
- Calm1 (calmodulin 1)
- Mlf1 (myeloid leukemia factor 1)
- Tcea3 (transcription elongation factor A (SII), 3)
- Cdh4 (cadherin 4)
- Tiparp (TCDD-inducible poly(ADP-ribose) polymerase)
- Eif2s2 (eukaryotic translation initiation factor 2 subunit 2 beta)
- Trappc6b (trafficking protein particle complex 6B)
- Mapre3 (microtubule-associated protein, RP/EB family, member 3)
- Rnf126 (ring finger protein 126)
- Zfp654 (zinc finger protein 654)
- Nipbl (NIPBL cohesin loading factor)
- Spns2 (SPNS lysolipid transporter 2, sphingosine-1-phosphate)
- Lhpp (phospholysine phosphohistidine inorganic pyrophosphate phosphatase)
- Pttg1 (pituitary tumor-transforming gene 1)
- Stk40 (serine/threonine kinase 40)
- Zfp91 (zinc finger protein 91)
- Vldlr (very low density lipoprotein receptor)
- Cebpg (CCAAT/enhancer binding protein gamma)
- Abcd2 (ATP-binding cassette, sub-family D member 2)
- Vps4a (vacuolar protein sorting 4A)
- Gpx3 (glutathione peroxidase 3)

Gene list: MGS772 Murine age13wk gastroc mdx v WT E-MEXP-1623
Study: E-MEXP-1623
